Gene list: IKBKE
Species: Homo sapiens
Database: Enrichr library LINCS L1000 CRISPR KO Consensus Sigs
Set type: genes differentially expressed after knockdown, knockout, mutation or overexpression of the named gene
Resource: https://maayanlab.cloud/sigcom-lincs/#/Download

Up-regulated or higher (246):
ACTR2, ADAM10, ADAMTS1, ADAT1, ADCY1, ADD3, ADGRG2, ADIRF, AHR, ALDH18A1, ALDH3A2, AMMECR1, ANKRD10, ANPEP, ANXA11, APOD, ARHGAP44, ARL3, ARPC3, ASS1, BAMBI, BEX1, BID, CA2, CAB39,
CARD10, CASP4, CAV1, CBX1, CCL5, CCNB1IP1, CCNG2, CD200, CD52, CEP57, CFH, CHN2, COCH, COL15A1, COL2A1, COL6A2, COL9A3, COTL1, COX17, COXFA4L2, CPB1, CPE, CPT1A, CST3, CTDSPL,
CX3CR1, CXCL14, CXCR4, CYFIP2, DCP1A, DDAH1, DDX21, DHRS2, DHRS3, DHTKD1, DIAPH1, DLC1, DLK1, DLX2, DMAC2L, DOCK4, DPP8, DPYSL2, DSP, DYNLRB1, EEF2, EIF4G1, ELOB, EMX2, ERBB2,
F2RL1, FABP1, FABP4, FUT1, GAD1, GAPDH, GATM, GNA11, GNB1, GOLM1, GSS, GSTT1, HIP1, HMGCS2, HNRNPH1, HOXA5, HOXC6, HPGD, HSD11B2, IFITM1, IGFBP2, IGFBP5, IGFBP6, INHBE, INPP5A,
IPO13, IQCK, IQGAP2, ISG15, ITM2A, JAG1, KCNJ2, KIF20A, KIF3B, KIT, KLF5, KPNA6, KRT17, KRT18, KRT23, LASP1, LGALS4, LOX, LRP12, LRRC59, LSM7, LYPD1, MAOA, MCTP2, MECOM,
MEIS1, MGLL, MLXIP, MNAT1, MTMR2, MYO1D, NANS, NAT1, NCOA6, NKX3-1, NMU, NOP53, NPR3, NPTX2, NRXN3, OGFOD3, OLR1, P2RX5, P3H2, PARK7, PCOLCE, PCSK6, PDGFA, PDGFC, PFKP,
PHACTR4, PHKA2, PHLDA1, PIN1, PIP, PKP2, PLA2G12A, PLA2G2A, PLCB4, PLEKHA1, POGLUT2, PPARG, PPP1CA, PPP1R3C, PPP3CA, PRDX2, PRKACA, PRR4, PRSS8, PTGER4, PTK2, PURA, PXDN, RNF24, RPA3,
RPL36, RPS25, RPS4Y1, RPS6KA3, S100A2, SCAND1, SCML1, SDC2, SDC4, SERPINA6, SERPINE2, SET, SGPP1, SHB, SHMT2, SHROOM2, SKAP2, SLC16A1, SLC26A2, SLC27A2, SLC2A6, SLCO3A1, SMCO4, SMS, SNAI2,
SNRPD2, SNX10, SOBP, SORL1, SPATS2L, SPINK1, SPINK2, SPTAN1, ST18, STAP2, STC2, STK39, STX4, SURF1, SYBU, TBC1D31, TENT5A, TFF3, TFPI, TGFA, TGFBR3, TLE4, TMEM158, TMEM258, TMPRSS2,
TMSB15A, TSC22D1, TSPAN6, TSPAN7, TSPAN8, TUBB2B, UAP1, UQCRQ, USP11, UXT, WFDC1, WFDC2, WWP2, XPNPEP1, YWHAB, YWHAH, ZBTB16, ZBTB35, ZNF395, ZNF654, ZW10

Down-regulated or lower (246):
ABCG2, ACOX2, ACSS3, AHNAK2, AKR1B10, ALDH1A1, ALDH2, ALOX5, ANK2, ANXA6, ARHGEF6, ARID4B, ARMCX1, ARMCX2, ASXL2, ATP2B4, ATR, AZU1, BANK1, BBOX1, BBX, BTG1, CALML5, CALR, CASP2,
CAST, CCN2, CCNE1, CCNL1, CD74, CD81, CEBPZ, CENPE, CFLAR, CHP1, CHRNA3, CLCA2, CLIC3, COL4A3, CRIP1, CRYBG3, CSGALNACT1, CTSB, CTSE, CX3CL1, CXCL2, CXCL8, CYP4B1, DCT, DDX10,
DDX42, DEFB4A, DNAJB6, DUOX1, DUOX2, DUSP5, DYNC1LI2, ECM1, EDNRA, EDNRB, ELANE, ENPP1, EPHA4, ERAP2, ESR1, FABP7, FADS2, FASN, FBXO9, FGB, FGF1, FGG, FLRT3, FMO2, FZD7,
GALC, GBP1, GBP2, GOLGA8A, GPATCH2, GPR137B, GPX3, GRB7, GREM1, GSDMB, GSPT2, GTPBP4, GULP1, HGD, HLA-DRB1, HMG20B, IARS2, ICOS, ID3, IDH3A, IKBKE, IL11RA, IL13RA2, IL33, INPP4B,
IRX5, KCNJ16, KRT19, KRT6A, KRT7, LAMA5, LCN2, LDLRAD4, LEPROT, LGALS8, LIPG, LMNA, LMO3, LPAR6, LPIN1, LRRN3, LTF, LUM, LXN, LY6D, LYPD3, MAMLD1, MAN2C1, MAP3K5, MARCKSL1,
MELK, METTL3, MFAP5, MGAT4A, MGP, MINK1, MLLT11, MLPH, MSRB2, NBEAL2, NDRG4, NINL, NLRP2, NME4, NNMT, NPIPB3, NPY, NQO1, NR0B1, NTS, NUDT4, NVL, OAT, OPN3, PAN2,
PARD3, PBX1, PBXIP1, PCP4, PDE4B, PDE8B, PDHX, PDZK1IP1, PGC, PGGHG, PI3, PIEZO1, PLAAT3, PLP1, PLPP3, PNISR, POLE2, PON2, POSTN, POU2AF1, PPT2, PRP4K, PSAP, PTEN, PTPRK,
QDPR, QPCT, QPRT, RARRES1, RBM34, RCAN1, REG1A, REG1B, REG3A, REXO2, RGCC, RGS1, RGS2, RGS4, RPL10, RPP38, RUFY3, S100A7, S100A8, S100A9, SAMD4A, SASH1, SDF2L1, SELENBP1, SERPINB3,
SERPINB4, SH3BGRL, SIK1, SLC30A1, SLC5A6, SLC75A1, SMAD3, SMC6, SNCA, SORD, SPR, SRGN, SRPX, SSB, ST3GAL5, SYCP2, TARBP1, TASP1, TBX3, TCIM, TCN1, TFAP2C, TG, TIMM9, TMEM50B,
TMEM63A, TNFAIP2, TNFSF10, TPBG, TPD52L1, TRIAP1, TRMT11, TYRP1, UCP2, VAMP1, VAT1, VAV3, WEE1, WFS1, YPEL5, ZBTB38, ZEB1, ZFAND6, ZNF117, ZNF185, ZNF692
